# SARS-CoV_12Hour_23935999_GSE47962

Organism: Homo sapiens
Source: Harmonizome dataset GEO Signatures of Differentially Expressed Genes for Viral Infections
Set type: virus perturbation
Association: gene-virus associations by differential expression of gene following viral infection
Measurement: gene expression by microarray

Increased expression (300):
DCTPP1, PARN, AIMP2, PDCL3, LY6G5B, ATP6V0E1, ZKSCAN5, BRK1, RPL35A, GEMIN8, ZNF562, PDS5A, ATAD1, POLR3B, NOAZFP, HACL2, RBM17, TNFSF10, ARHGAP12, BLVRA, ITGB1BP1, PXMP4, SCNM1, WAC, CUL4A,
KIN, CYTH2, POMP, TRIM26, TIA1, JMJD7, TTC27, RPL36AL, BRCC3, ZNF557, SYCE2, CSTF1, ANKRD36BP2, ZNHIT6, CYP2E1, TRIM38, NUDCD1, DNAJC8, COL24A1, TRAPPC3, LUC7L, MORC3, SNHG5, ACTR8, CTSC,
ETFDH, PRCP, MRPS17, DCAF17, HACE1, PRDX6, ZNF234, TRMT10C, PSMB5, PSMB6, FBXO30, NAPG, PSME1, YAF2, CCDC28B, TDP2, DNM1L, ZRANB1, ACAD9, NEMF, SDC4, MFAP1, GCA, TXNL1, NTF4,
IMMP2L, PSMG1, ZNF133, TIMM13, ALDH7A1, DNAJB14, TRMT2B, BECN1, PSMA1, XAF1, SNHG12, ETAA1, OFD1, TRIP4, PFDN5, SBDS, UROD, TMEM230, MTF2, NDUFB9, GOLGA6L9, CCAR1, KATNA1, UQCRH, PPIL3,
KRT10-AS1, GTF2E1, C11orf58, SNX4, PSPC1, DMTF1, ODR4, KGD4, PSMD4, FAM162A, NUP133, DORIP1, TRIT1, LOC257396, PYROXD2, ARFRP1, NCBP3, RPL19, ZBTB35, WASHC1, DLD, RAD18, KCTD3, CCDC25, WASHC4,
F8, KCTD17, CCDC107, NRBP2, STRA13, ING5, MPHOSPH8, SDF2, RIT1, PADI2, RWDD2B, KLHDC2, CWC25, RPL37, TMEM223, DYNC1LI2, DERA, TDG, GLRX, ALKBH2, RABGEF1, UBE2W, PPIP5K2, NDUFAF7, TRIM25,
FBXL5, ZNF268, KRR1, CCDC6, ATP5MJ, ZNF12, MTHFS, RPLP0P2, TIGD2, LZIC, STXBP3, PSMD7, GSTT2, SEC11A, CHCHD7, LZTS2, FAM217B, VMP1, ZNF37BP, SNRNP27, MLH1, TP53TG1, TXNDC15, PIGY, SRSF10,
PSME2, LGALS9C, MIS12, PIGK, ANP32D, CCT6A, POP4, CARD9, ZNF658, GCNA, INTS4, ZSCAN16, EIF3J, G6PC3, S100A13, TCEAL4, THAP8, UBE2D3, SLC25A36, ZNF616, ARID4B, PTH1R, SART3, HTATIP2, DUSP1,
NOP58, DNAL4, RAD51C, PCMTD2, RPS20P27, ZNG1E, VPS13A, GCDH, GZF1, PEX11B, PTRHD1, VMA12, POLR1F, SLC35A1, LOC100272216, MAPK9, MRPL39, ZNF561, PARK7, DECR2, MED19, BCAS4, STEEP1, TIMM23, NBPF11,
TYW1, ZC3H11A, NUDT6, PTAR1, PCNP, YAE1, MIRLET7BHG, C18ORF21, DENND10, ZZZ3, PDRG1, MAP2K4, VTI1B, SYNRG, SLU7, ZNF644, ACOT13, MSANTD4, EIF2B1, RCN2, LOC730102, HDAC8, ZNF527, FXR1, MVD,
MRPL32, TAF1D, ZRSR2, SLC25A3, EXOC3, MAGT1, CAMK2G, RARS1, ZNF555, PPT1, LOC100506548, MITF, EMP1, RPL6, MRPS12, SYNGR2, IKZF2, AKAP8, TMEM128, GTF3C6, ALG8, LARP7, DNAJC27, CCNL2, LCOR,
CMSS1, ATL3, NDUFB8, ZNF92, GPCPD1, LTV1, ZNF229, TLR1, GPX1, ZNG1B, MIR29B2CHG, URM1, SMA4, TNFAIP8, GPBP1, MRPS15, PROS1, NUDT2, ZNF281, SEPTIN2, DHX35, GOLGA1, FERRY3, GPATCH3, ZSWIM3

Decreased expression (300):
CAMKK2, KLHDC10, ABCD1, NAV1, TACSTD2, TMEM252, SQLE, ZHX3, ZNF709, CFAP300, TECPR2, CORO2A, AKAP13, CENPBD1P, C1RL, LOC100287015, TSPYL1, MORN4, PYCR2, GPATCH8, STRN4, GALNT2, LMTK3, TPRG1L, ALG2,
SEMA5A, CRKL, LRRC57, NKIRAS2, MGAT2, BBS5, DOP1B, PIP4K2A, PHACTR2, FAM86EP, JPT1, USP31, DLG5, ZNF554, PCDHGA8, CDKL5, PLA2G12A, KTI12, ITGB3BP, NAA40, MTMR1, RNF126, VCF2, C2orf42, CDPF1,
MXI1, LIAT1, SYK, FAM234A, TTC39C, YY1, CD99, RELL1, GRAMD4, GPC1, DNAJB6, RNF187, CUX1, GPM6B, MXRA7, HIPK2, RPTOR, CENPO, LY6G5C, PCDH1, SRPRA, SPRYD3, PPP1R13L, SLC35A2, RFK,
ARFGEF3, MEGF9, DYRK3, NYNRIN, HGS, MEX3D, ABITRAM, UTP11, ZNF777, TENM4, RNF32, SETD1B, ATP2B4, CHP1, BCORL1, CCDC92, MMACHC, UBE2Q1, DHX40, ZNF398, SLC16A2, ARMCX3, ZNF385A, NUP62, SUMF2,
CREBBP, SLC22A5, PROM2, PCDHB14, HSPA2, HDAC4, CACUL1, CNTNAP5, TULP4, RAVER1, TCF7L2, ABL1, TOR4A, RAD54L2, LRRC37BP1, VDR, GAS2L1, PRICKLE2, ZHX2, PDCD6, TRIM8, LARGE2, ITGB4, EIF2AK2, PTP4A2,
LRPAP1, RHBDD1, NUDT4, MCUB, WIPF2, TRAF7, YLPM1, NFE2L1, KPNA4, USP6NL, CD6, ISYNA1, ARMC9, SRSF4, ARID1A, POP7, AEBP2, OAZ1, ACOX3, LRRC8A, ZNF516, CAND2, VPS37C, TAF4, MAF,
MAP1LC3B, NARS1, CIT, CLIP2, RRAS, PLD6, MRPS10, MED31, RAB3D, HSDL1, TCTN2, MCC, PSME3, AGR3, CHST7, KCNK15, CYSTM1, ENTREP3, ATP6V0C, LYSMD3, CEP104, TPGS2, RHOBTB2, BBS1, TMEM158,
NLE1, CAST, ZBTB10, MCAT, AGBL5, ABCB10, SMOX, LOC100996385, NAA30, SIGMAR1, EXTL3, TUBB4B, U2AF2, JUND, SSBP4, RUNDC1, HGSNAT, NHLRC2, DYDC1, CDYL, HUWE1, PLCD1, PABPC1, ARHGAP1, CLPP,
SPATA17, POLD1, STON2, BIK, WHAMM, C1orf198, LINC00326, SLC2A1, TNRC6B, SEC61G, SPAG9, GRB2, FBXO27, MTDH, SH3PXD2A, UBAP1, LOC100287590, SF3A1, R3HDM1, RBMS1, B3GNT6, KDSR, NCS1, KANK1, PRKX,
USP22, STX7, GJA9, CAMSAP1, PPID, VANGL1, TRERF1, CCNF, UBIAD1, FAAH2, TMEM231, CDC42EP1, MAGI2, EFR3B, ZFPM1, SLC2A4RG, LDAF1, LAMP2, PNPO, TOP3A, CNN2, PLEKHA4, NCAPD3, JPX, GEMIN4,
SRGAP2C, TATDN2, BPNT2, PUSL1, ORAI1, ADAMTSL5, TLNRD1, SNX33, SNAPC1, ZNF786, KIF2A, NPHP4, FLVCR1, GLG1, SNX9, ZBTB3, TMEM185A, SCAF4, SDF4, RFFL, LARP1, LINC00674, SAMD4B, POM121, NXPH4,
OTUD5, SNTB2, TPST1, ATP6V1H, PDLIM4, SNX3, RNF44, LIN37, PECR, DYRK1B, CCNK, SLC16A14, ZBED4, COQ10A, FBXO36, NEBL, LPGAT1, TRIM44, TSEN2, MTF1, NUAK2, CYFIP1, SLC29A1, SAP30, RWDD2A

Study: GSE47962
Link: http://www.ncbi.nlm.nih.gov/geo/query/acc.cgi?acc=GSE47962
